Gene list: chlorzoxazone-7456
Species: Homo sapiens
Database: Harmonizome dataset CMAP Signatures of Differentially Expressed Genes for Small Molecules
Set type: small molecule perturbation
Association: gene-small molecule associations by differential expression of gene following small molecule perturbation
Measurement: gene expression by microarray

Increased expression (100):
AIM2, ALPK1, APC, AQP3, AURKA, CC2D1A, CD22, CPNE7, DGCR2, DHRS9, DMC1, DRD2, DST, FLCN, FLOT1, FOXN3, FZD9, GM2A, GPR37L1, GRIN2C, GRTP1, GSK3A, GYG2, HAAO, HAND2-AS1,
HBP1, HCG4, HHAT, HOXD1, IFNA17, IKBKE, INHBC, ISL1, ITPKB, JRK, KCNN1, KDM8, KRT8, LMAN1, LPIN1, LTBP4, MAPRE3, MATK, MED31, MOB3B, MOGAT2, MRNIP, MTCL2, NF2, NKX2-1,
NOS1, NR4A1, NUDCD3, NYX, PBXIP1, PIK3R2, PLXNB1, PMCHL1, PRDM12, PRDM9, PRPH2, PTGDS, PVR, PXDC1, RAB3D, RARRES2, RECQL5, RGS12, RHPN1-AS1, RMND5A, RNASE2, RPL7, RPS6KA2, RREB1, RYR2,
S100A8, SARM1, SCUBE2, SIX2, SLC12A4, SLC16A10, SLC1A7, SLC26A10P, SLC7A9, SOCS6, SRC, ST20, STAB2, STAT5B, TBC1D5, TBX5, TEK, TFAP2B, TIMELESS, TJAP1, TNFRSF13B, WDR25, ZNF235, ZNF747, ZNF771

Decreased expression (98):
ADGRE5, AIRIM, ANAPC2, ANKRD13C-DT, ASTE1, ATAD3A, BAGE, BPGM, BRD9, CASD1, CBX8, CCDC85C, CCNO, CCS, CHML, CPAP, CSTF3, CTSV, CYBC1, DHX8, DNM1, ECI2, EIF2B5, ESRRA, FA2H,
FAM222B, FIRRM, FKBP10, FZD2, GDAP1, GIT1, GLMN, GPATCH2, GPR87, GRWD1, H2AC14, HINFP, HLA-J, HMOX1, INF2, IRF2, ITPRID2, KIFAP3, KLHL26, KLHL36, LMCD1, LSM14B, LYPD1, MAGEF1, MAP1S,
MAP3K14, MBNL3, METTL2B, NDST2, NHLRC2, NMRK1, OSGEPL1, P2RY6, PEX11A, PEX26, PGGT1B, PLEKHO1, PRRG2, PTTG3P, PYCR3, RASSF1, REPS2, RFTN1, RLN2, RNF25, ROBO1, RPUSD2, SALL2, SARS2, SH2B3,
SLC26A6, SLC2A6, SLC36A1, STBD1, TEDC2, TIMM50, TMEM127, TMUB2, TRIM25, TTC4, TUT7, UBXN6, UFSP2, ULBP2, USB1, WDCP, XPA, XPNPEP3, ZCCHC2, ZMAT5, ZNF33B, ZNF443, ZNF8
